Organism: Homo sapiens
Source: CM4AI KOLF21J CRISPRi Gene Perturbation Atlas, Harmonizome

Up-regulated genes (243):
RHCG SPAAR NCBP2AS2 ISL1 GZMK SMIM14 ARHGAP29 DUSP8 BAZ2B PTPN7 CDC25B CAB39L ABHD17C AIFM3 RNF17 SLC6A19 SMIM10L2B PTGER1 PATE4 TBC1D10C SLC36A2 GABRR1 DIAPH2 FCRL5 RPL35A
HCRT NR4A3 ITGAM KLHL6 CDH5 METTL24 SLC4A1 KASH5 SPAG8 TBC1D26 DIPK1A ZNF585B NLRP3 IER5L LAMB1 TTLL8 CD163 LCMT2 IL37 GKN2 FGL1 FAM180A SMTNL1 CCR8 EIF4EBP3
CPSF4L IL40 CPA4 ATP5MGL OR1B1 TXNL4A FRZB ATP5ME SERPINB3 C1QL3 STK17B TMEM132E LMAN1L C1QTNF9 CHRD TRAF4 NUTM2A TMEM132A PBXIP1 PCDHGA3 ITGAD CITED1 CPN2 UBQLNL ZNF200
OSGIN1 CA6 MROH5 MYPN EBPL BCL2A1 C1orf146 SLC12A9 RGS4 GATA2 KNCN OCEL1 C22orf31 PUSL1 CD300C IZUMO1 ANTKMT NUCLEOLIN IQCF1 LRRIQ3 PDYN GOT1L1 NOTUM H2AC17 MS4A14
PXT1 LYZL1 CFAP299 TMEM31 PABPC1L2A SPINK14 TPRX1 S100Z C21orf140 PLEKHD1 ITIH6 ZBED6 TNN PRH2 ACOX1 SMIM45 OR52E5 HNRNPH1 APOD HTR4 EVI2A ZNF98 TRIM55 TMPRSS11A DNASE1L2
OTUD7A NLRP14 DCLK3 RAD1 NF2 CHRM1 FSCN2 C13orf46 BMP4 CNTNAP4 PADI6 HMGCS2 FOXE3 RGS11 GGN SRGN DGKE ANKS6 DHRS9 IP6K3 CASP4 OLFML2B FADS6 RAB40AL PCDHGA2
AMER2 C5AR2 PTGDS TEX38 CHRNA6 MSLN ARMC1 MTRES1 DLK1 STYXL2 THSD8 OR52P1 C5AR1 FABP3 CTCF IL6 TRIM74 UVSSA SAMD5 OR10A4 PAFAH1B3 GREM1 USP44 TTC24 GREB1
KIF2B TMIE RD3 ASAH2 GPR83 SETSIP LYG2 C15orf62 C6orf118 ABCG4 GPR61 ANGPTL8 ZNF285 XKR3 CHD1L PAPSS2 GABRA6 EMCN AKNAD1 ADAT3 LOC124903372 CCDC27 FLACC1 PPP2R3A SPINT4
CD9 EDN3 GJD2 TMPRSS13 OR52N4 NLRC3 GCM2 NEU4 TRAT1 TP53BP2 PAIP2B RFESD MSTN FAM228A VN1R1 PAPOLB MEIG1 TRAPPC3L CCDC92 KIF9 PTGIR METTL21C CCNI2 SPRR2F TMEM191B
EVPL APOBEC3H TGM3 BTRC ZGLP1 ANKRD55 ZNF552 S100G RSPO3 SLC6A17 TNNI1 PSMA8 MTCH2 AOC1 BMP3 SPACA7 PCDHB11 R3HDML

Silenced gene: HIBADH
